# H2AC18

Organism: Homo sapiens
Source: Harmonizome dataset CM4AI KOLF21J CRISPRi Gene Perturbation Atlas
Set type: gene perturbation
Association: gene-gene perturbation associations by differential expression of gene A following perturbation of gene B
Measurement: gene expression by RNA-seq

H2A clustered histone 18 (NCBI Entrez Gene Database, 8337)

Increased expression (205):
CELA3B, TNFRSF9, PRTN3, NT5C1A, SHISA3, SMIM17, RSPO3, GDNF, ANXA8, FCGR2A, CATSPERD, MSX2, PCDHGA7, SNTN, CELA3A, CXCR6, NXPE1, ABCA4, STAP1, SLC22A10, TUBA3D, KLHL6, H2BC1, ATP13A4, SLC5A1,
FAM167B, UGT1A9, PRELP, AKR7L, SDR9C7, SERPINA11, IGFL4, IL22RA1, SPANXB1, HES5, ALDH8A1, KRTAP5-9, CHRNA10, NMUR2, PODNL1, C2orf78, KLLN, PTGS1, SPDYE11, KCNIP3, RGPD3, MGARP, OLIG3, LYVE1, CES5A,
OR10A4, TCHH, FGF7, ENPP6, SMLR1, KRT83, BNC1, SOHLH1, GPX5, GPAT3, H1-6, TCIM, CCN6, JAML, FREY1, H2BW2, UBE2L5, OR52P1, WASL-DT, STRIT1, SPEGNB, C20orf202, APOBEC3H, PROZ, SIX3,
LOC390937, FOXD1, LBHD2, CLDN2, IRF8, TRIM60, VSX2, UROC1, SCRT1, CREB3L3, SPDYC, PTH, MOV10L1, CSAG1, GATA6, KHDC1L, KRABD1, EDN1, ALOX15B, ITGA8, LPAR5, HOPX, EPX, TBX1, SLITRK1,
CLCA1, PRR35, TRPM8, GRAPL, TMIGD2, TEKT2, AGR3, CYP8B1, CERKL, CLRN2, ASAP2, DUOX2, C2orf66, SLC32A1, CPA3, FCN3, C22orf42, MUC13, SEL1L2, TMPRSS13, CYP3A43, OR6B1, DRC7, TMEM52B, ABRA,
CD33, STRC, RBP4, BTG4, SPDEF, AMELX, TPRX1, DRC1, MAGEA12, PASD1, SDSL, KCTD4, MMP13, GCGR, SLC25A31, KCNA5, FAM161B, CACNG3, OTP, FOXG1, ALOX12B, ATF6B, ANGPT2, DPP10, HACD4,
SPOCK3, WDR17, ODAD1, RGS16, PIP4K2A, C9orf85, CDHR4, PPP1R14C, SLC6A17, SYNE1, ZC2HC1C, H2BC7, ADAMTS9, C15orf61, LAMTOR4, LRRTM2, GAB3, CA5A, KCTD21, B3GNT9, HSPB6, ATE1, SERPIND1, KCNAB3, SLC5A11,
SPMIP8, SLC37A2, RASL10A, CENPB, TET3, RSRC1, RUSF1, PKD1L2, RYR1, SORBS1, ABHD17A, AIF1, CAMK2N1, CNEP1R1, FTL, TIPRL, ENPP1, CLSTN1, SHANK1, ZNF646, FLNA, CEP170, NIPSNAP3A, OTOA, MAEA,
RALGAPA2, NDRG2, SPATA6, TRIT1, SUPT5H

Decreased expression (104):
GNAI3, BEAN1, LECT2, SMIM47, TMEM139, BCAR3, SNRPD3, MARCKSL1, PNLDC1, MAPK8IP2, SYTL5, CSMD3, TMEM229A, CPED1, FPR3, CD101, RASGRF1, SERPINA10, PCDHB9, CMKLR1, DERPC, CPLANE2, BTG3, H4C12, MESP1,
PRSS50, COL17A1, P2RY13, TMEM255A, IDI2, MAP3K19, DMRTB1, MINAR2, CFP, CSAG3, HS3ST3B1, ABCB4, PACSIN3, RAB3D, HDAC9, IL17RA, SEL1L3, ABCG2, GHRL, BCL9L, SLC22A23, NAGK, GABPB1, RAB37, HMCN1,
WDR88, RGS20, RTRAF, LEAP2, MIXL1, ZNF22, ATF1, TRIP6, ZNF791, BICRA, HSPA2, GDE1, MCRIP1, PCK2, JUP, STEEP1, RAD21, CFAP90, CIART, PIP4P1, MED30, DCST2, MLLT10, VRK1, LUC7L2,
GPR183, MSH4, DAPK2, FMO5, SNAP25, DUSP28, SH3PXD2A, TXK, NUP62CL, SPMIP2, ACMSD, ZGLP1, RDH12, SOWAHD, VWC2, CD48, CTRL, C1orf116, CLSTN2, DPP3, HECW2, ZSWIM1, NCAPG2, BCL3, GYS1,
CDCA7, KLHDC9, DCAF16, NAXD
